Organism: Mus musculus
Source: Enrichr library RNAseq Automatic GEO Signatures Mouse
Set type: genes differentially expressed between conditions of a GEO RNA-seq study

Up-regulated or higher (250):
Atf5 Ipmk Vegfb Igfbp1 Srxn1 Elapor1 Tmprss6 Anxa5 Ppm1h Bche Lrrc8b Fgfr2 Gga2 Unc79 Cln6 Cyp3a13 Enpp1 Chac1 H1f10 Spsb4 Cyb5b Pdxk Mims1 Galnt2 Spats2l
Plbd2 Cdh1 Tifa Hps4 Jpt2 Cd209c Fam13b Ttc3 Lrp2 Nipal1 Epdr1 Acacb Bpgm Ranbp3l Dpp7 Rnase1 Cyfip2 Pgpep1 Gm4963 Tgfbrap1 Cyp2b9 Slc8b1 Cyp39a1 Scd1 Gabarapl1
Uap1l1 Galk2 Itih5 Peds1 H2-K1 Syne3 Cd83 Plk3 Fam13a H2-Q7 Clmb Plekhg5 Sulf2 Tbc1d20 Prkcz D7Ertd443e Serpinb1a Bglap3 C2cd2l Gadd45g Rarb Klf6 Mospd1 Adra1a Fnip2
Wdr81 Otud7b Stat5a Smim13 Apoa4 Mup10 Arsb Mup16 Gsta1 Pcyt1a Rgs12 Rnf141 St3gal3 Smim22 Cib3 Sgpl1 Ddah1 Nxn Tmem106b Rragc Tnfaip2 Btg2 Obscn Serpinb8 Tmem43
Raf1 P4ha2 Syne4 Apol9a Rpl17-ps5 Mfhas1 Met Prrc2b Gas2 Mfsd6 Cplane1 Dyrk2 Trim25 Tiparp Atf6 Wsb2 Haus8 Notch1 Tuba8 Pigr Renbp Setd7 Gm2a Retreg2 Apom
Zfp516 Snx8 Nupr1 Pip4k2c Hexb Ucp2 Ddr1 Rnf24 Rras2 Emp2 Osbpl3 Igf2bp3 Pgap6 Pcp4l1 Usp18 Myo9b Ppargc1a Rhou Gnpda1 Abhd17c Mreg Tlr12 Col5a2 Apol9b Kif3b
Mapre2 Evc Msantd4 Defb1 Steap2 Clic5 Blnk Cds2 Npc2 Mfge8 Rragd Sesn3 Acmsd Slc7a2 Gpat3 Plin3 Agfg2 Mtmr11 Gsto1 Nudt4 Wdtc1 Ralgps2 Hmox1 Pkn1 Pak1 Cables1
Cotl1 Vmn2r22 Enc1 Ivns1abp P2rx4 Ctsz Naip2 Rec8 Atp6v1b2 Ctsb Wfdc2 Rnf4 Slc18a1 Mbl2 Rab17 Gusb Asb2 Sgk3 Tmem51 Atp11a Gabrd Adcy1 Spc25 Gal3st1 Arhgap10
Rassf4 Tex261 Abcc12 Dpy19l3 Farp2 Hsd17b13 Mfsd1 Pdcd4 Igfbp5 Bst2 Snx12 Rps2 Sult1c2 Atp6v1a Slc35f2 Pip5k1c Arhgap6 Kctd17 Prex1 B3gnt2 Gas1 Ibtk Cyp46a1 Card10 Extl1
Wdr91 Gmfb Clstn3 2010003K11Rik Gas6 Slc16a5 Rogdi Plcl2 Myh10 Prrg4 Samd8 Tmem41a Lima1 Rab5if Tatdn2 Slc2a5 Hspb1 Ei24 Tbc1d30 Ifi27 Ung Dynll2 Tgoln1 Card14

Down-regulated or lower (250):
Mug2, Sult1a1, Nsdhl, Aldoa, Ccnl2, Srsf11, Irf5, Cyp1a2, Mrap, Apip, Cyp2e1, Ndufa8, Acsm1, Neb, Hsd17b2, Cpox, Il1r1, Rpl27-ps3, Plpp5, Slc22a3, Rps7, Vegfa, Akr1c20, Mug3-ps, Cd72,
Nop56, Cyp2d22, Col27a1, Tspan4, Slc17a9, Spc24, Rpl12, Alb, Onecut1, Cldn3, Fbxl12, Mta1, Fitm1, Gm14421, E030018B13Rik, Susd4, Plac9, Srebf1, Gm43540, Shld2, Aacs, Wwox, Prpf38b, Prok1, Rai1,
Cyp4a12b, Slc10a2, Zfas1, Leap2, Tecr, Zfp970, Cyp2c67, Zfp488, Gamt, Cimap1b, Ces3a, Serpina12, Coa6, Gm10182, RP23-41B18.5, Exosc4, Creld1, GM21967, Ddost, Slc22a7, Cyp2d37-ps, Chd9, Apex2, Bmyc, Ugt2b38,
Hsp90b1, Ces1g, Dct, Mast3, Bcl7c, Gm10275, Oat, Coq3, Hmgn2, Cyp2g1, Mylk, Gstm6, Mybbp1a, Mzt2, Rps18-ps5, Tfg, Ces2e, Mid1ip1, Scara5, Hectd2, Acat1, Mcm10, Luc7l2, Pfkfb1, Cyp7b1,
Serpina3m, Tafa5, Gstm2, Lect2, Agpat2, Foxa3, Rpsa-ps10, Dmac1, Aqp4, Zbtb48, Tkfc, Cyp2c70, Miga1, Cbx4, Hnrnph1, Zfp932, Serpine2, Cyp2c69, Rps18-ps6, Fgfr3, Mdm4, Zscan26, Acox2, Mier2, Rpl22l1,
Pick1, Ces3b, Tmem63a, Mycn, Xbp1, Immp2l, Grem2, Ihh, Hsd3b2, Treh, Msh5, Cisd3, Glud1, Etnk2, Fkbp5, Hao1, Tle1, Ube2s, Serpina3k, Zcchc7, Psma4, Nat8, Clk4, Me3, C2cd4d,
Cxcl14, Mup21, Slc22a30, Apobec3, Trim26, Ocel1, Zdhhc12, Rbmx, Ier2, Ddx39b, Tk1, Tet2, Rbm5, Mup3, Pdia4, Gm42927, Cdhr5, BC021614, Rpl32, Sult1b1, Nrep, Ppib, Kmt2d, Mrpl55, Tsc22d1,
Slco1a1, Tuft1, Rpl7a, Slc22a28, Junb, Luc7l, Rad52, E030037K01Rik, Plaat3, Krtcap2, Pon1, Ces2a, Niban3, Clcn2, Fam47e, Egfr, Igf1, Shroom1, Sap18b, Pde4c, Dnhd1, Ssr4, Fdx1, C6, Metap1d,
Ces2c, Manf, Cnbd2, Adamts10, Srsf7, Ugt2b1, Clk1, Kmt2a, Keg1, Trub1, Grik5, Rnf39, Cyp2c40, Gmppb, Serpina4-ps1, Serpina7, Syvn1, Sned1, Sucnr1, Clk2, Gm15427, F11, Meiob, Arg1, Nxf1,
Abcg5, Cpsf4l, Col5a3, Hsd3b9, Tgfbr3l, Colgalt2, Arhgef26, Tgm1, Dynll1, Hsd3b5, Cyp2a12, Avpr1a, Tstd1, Yipf2, Hopx, Alg12, Prss36, Arrdc3, Ddb2, Mettl17, Fam25a, Aldh1a7, Smim26, Vps52, Gm14719

Gene list: Phenotypes Mtorc1 Tsc1 Depdc5 GSE136684 2
Study: GSE136684
